Gene set: NFE2L2 KO MOUSE GSE18344 CREEDSID GENE 961
Species: Mus musculus
Database: Enrichr library TF Perturbations Followed by Expression
Study: GSE18344
Set type: genes differentially expressed after knockdown, knockout, mutation or overexpression of the named gene
Resource: http://www.ncbi.nlm.nih.gov/geo/

Up-regulated or higher (120):
- Grp (gastrin releasing peptide)
- A4galt (alpha 1,4-galactosyltransferase)
- Abhd15 (abhydrolase domain containing 15)
- Adamts15 (ADAM metallopeptidase with thrombospondin type 1 motif 15)
- Adap1 (ArfGAP with dual PH domains 1)
- Ahsp (alpha hemoglobin stabilizing protein)
- Alas2 (aminolevulinic acid synthase 2, erythroid)
- Amhr2 (anti-Mullerian hormone type 2 receptor)
- Angptl7 (angiopoietin-like 7)
- Anxa8 (annexin A8)
- Baiap2l1 (BAI1-associated protein 2-like 1)
- Birc5 (baculoviral IAP repeat-containing 5)
- Camp (cathelicidin antimicrobial peptide)
- Ccdc122 (coiled-coil domain containing 122)
- Ccl17 (C-C motif chemokine ligand 17)
- Ccna2 (cyclin A2)
- Cd207 (CD207 antigen)
- Cd46 (CD46 antigen, complement regulatory protein)
- Cd99 (CD99 antigen)
- Cdc6 (cell division cycle 6)
- Cdca7l (cell division cycle associated 7 like)
- Chac1 (ChaC, cation transport regulator 1)
- CLCA3P
- Clec7a (C-type lectin domain family 7, member a)
- Col17a1 (collagen, type XVII, alpha 1)
- CSF2RBP1
- Cutc (cutC copper transporter)
- Cxcl1 (C-X-C motif chemokine ligand 1)
- Cyp1a1 (cytochrome P450, family 1, subfamily a, polypeptide 1)
- Dcaf17 (DDB1 and CUL4 associated factor 17)
- Dhodh (dihydroorotate dehydrogenase)
- Dpep1 (dipeptidase 1)
- Ebi3 (Epstein-Barr virus induced gene 3)
- Edn1 (endothelin 1)
- Entpd1 (ectonucleoside triphosphate diphosphohydrolase 1)
- Esm1 (endothelial cell-specific molecule 1)
- Exd1 (exonuclease 3'-5' domain containing 1)
- Exoc6b (exocyst complex component 6B)
- Fam107a (family with sequence similarity 107, member A)
- Fam162b (family with sequence similarity 162, member B)
- Fam220a (family with sequence similarity 220, member A)
- Fkbp5 (FK506 binding protein 5)
- Gdpd3 (glycerophosphodiester phosphodiesterase domain containing 3)
- Gnb1l (guanine nucleotide binding protein (G protein), beta polypeptide 1-like)
- Gpc3 (glypican 3)
- Gpnmb (glycoprotein (transmembrane) nmb)
- Gpr65 (G-protein coupled receptor 65)
- Gzmb (granzyme B)
- H2bc18 (H2B clustered histone 18)
- H2bc4 (H2B clustered histone 4)
- H3c3 (H3 clustered histone 3)
- H3c4 (H3 clustered histone 4)
- Havcr2 (hepatitis A virus cellular receptor 2)
- Hemgn (hemogen)
- Homer2 (homer scaffolding protein 2)
- Htr2c (5-hydroxytryptamine (serotonin) receptor 2C)
- Il18bp (interleukin 18 binding protein)
- Il1b (interleukin 1 beta)
- Ildr2 (immunoglobulin-like domain containing receptor 2)
- Kantr (Kdm5c adjacent non-coding transcript)
- Kctd12 (potassium channel tetramerisation domain containing 12)
- Klhl29 (kelch-like 29)
- Klrg1 (killer cell lectin-like receptor subfamily G, member 1)
- Kntc1 (kinetochore associated 1)
- Lilrb4a (leukocyte immunoglobulin-like receptor, subfamily B, member 4A)
- Lrp4 (low density lipoprotein receptor-related protein 4)
- Lyve1 (lymphatic vessel endothelial hyaluronan receptor 1)
- Map10 (microtubule-associated protein 10)
- Map3k6 (mitogen-activated protein kinase kinase kinase 6)
- Mcoln3 (mucolipin 3)
- Mettl4 (methyltransferase 4, N6-adenosine)
- Mettl8 (methyltransferase 8, methylcytidine)
- Mmp12 (matrix metallopeptidase 12)
- Mmp13 (matrix metallopeptidase 13)
- Mrap2 (melanocortin 2 receptor accessory protein 2)
- Myrip (myosin VIIA and Rab interacting protein)
- Npl (N-acetylneuraminate pyruvate lyase)
- Npr3 (natriuretic peptide receptor 3)
- Ocel1 (occludin/ELL domain containing 1)
- Olr1 (oxidized low density lipoprotein (lectin-like) receptor 1)
- Pars2 (prolyl-tRNA synthetase (mitochondrial)(putative))
- Pde8a (phosphodiesterase 8A)
- Pde9a (phosphodiesterase 9A)
- Pim2 (Pim2, proto-oncogene, serine/threonine kinase)
- Pkib (protein kinase inhibitor beta, cAMP dependent, testis specific)
- Plekhj1 (pleckstrin homology domain containing J1)
- Pmaip1 (phorbol-12-myristate-13-acetate-induced protein 1)
- Prcc (papillary renal cell carcinoma (translocation-associated))
- Prss22 (serine protease 22)
- Ramp3 (receptor (calcitonin) activity modifying protein 3)
- Rbm45 (RNA binding motif protein 45)
- Rbsn (rabenosyn, RAB effector)
- Rgs1 (regulator of G-protein signaling 1)
- Rsad2 (radical S-adenosyl methionine domain containing 2)
- Samd12 (sterile alpha motif domain containing 12)
- Samd4 (sterile alpha motif domain containing 4)
- Samsn1 (SAM domain, SH3 domain and nuclear localization signals, 1)
- Sema7a (sema domain, immunoglobulin domain (Ig), and GPI membrane anchor, (semaphorin) 7A)
- Sik1 (salt inducible kinase 1)
- Slc13a4 (solute carrier family 13 (sodium/sulfate symporters), member 4)
- Slc26a4 (solute carrier family 26, member 4)
- Slc4a1 (solute carrier family 4 (anion exchanger), member 1)
- Slc6a2 (solute carrier family 6 (neurotransmitter transporter, noradrenalin), member 2)
- Snca (synuclein, alpha)
- Xdh (xanthine dehydrogenase)
- Spc24 (SPC24, NDC80 kinetochore complex component, homolog (S. cerevisiae))
- Spidr (scaffolding protein involved in DNA repair)
- Stk33 (serine/threonine kinase 33)
- Tcf23 (transcription factor 23)
- Tesk2 (testis-specific kinase 2)
- Tmem252 (transmembrane protein 252)
- Tnfsf9 (tumor necrosis factor (ligand) superfamily, member 9)
- Trim68 (tripartite motif-containing 68)
- Tslp (thymic stromal lymphopoietin)
- Ube2c (ubiquitin-conjugating enzyme E2C)
- Ube2l6 (ubiquitin-conjugating enzyme E2L 6)
- Ucp2 (uncoupling protein 2 (mitochondrial, proton carrier))
- Wipf3 (WAS/WASL interacting protein family, member 3)
- Zbtb16 (zinc finger and BTB domain containing 16)
- Zmynd15 (zinc finger, MYND-type containing 15)

Down-regulated or lower (317):
Lrrc18 Jph2 Izumo4 Rnf128 Fabp4 Meig1 Ankrd1 Lmod2 Saxo4 Pln Bcl3 Atf3 Dgat2 Sbspon Smpx Vat1l Olfml2a Kcnn2 Cyp26b1 Hrnr Sowahb Ppp1r36 Myh6 Sln Fads2
Calml3 Krt78 Txlnb Slc40a1 Ltf Mzb1 Gata5 Evpl Pygm Retn Trdn Lrrn4cl Atp2a1 Ppp1r1b Trim63 Gstm5 Itgb1bp2 Tubb1 Sprr3 Pcp4l1 Me1 Aoc3 Kprp Tnnt1 Nfe2l2
Wnt11 Dhrs7c Tnni3 Sptssb Crct1 Yipf7 Cd177 Mdh1b Lrat Cfap52 Abcb6 Mfap5 Casq2 Cfd Gstm1 Rhou Ppbp Bpifb1 Actc1 Kif26b Tnfrsf13c Ldb3 Mylpf Acsm1 Slc5a12
Cox7a1 Clec1b Gstt1 Ucp1 Cdhr3 Lce1b Has1 Sertad4 Plekha6 Neb Cd79a Sell Reg3g Hrc Lypd2 Ada Acta1 Gdpd2 Asb2 Myot Cd19 Kcnh2 Slc43a1 Clec3b Bpifa1
Slc12a5 Hamp Fam3d Cnfn Gsn Tmem45b Trabd2b Nipal1 Eef1a2 Gdf10 Lsm4 Sfrp2 Aox1 L3hypdh Lrtm2 Rsph1 Apobec2 Art1 Mylk3 Slc47a1 Myl7 Dmkn Aldh3a1 Cwc22 Ttn
Pck1 Trim54 Txnrd1 Pgam2 Sh2d4a Tnnt3 Marco Akap14 Bex1 Vit Nrap Cmtm8 Tpd52l1 Gpx2 Plin4 Tmem212 Obscn Krt15 Cdhr4 Crispld1 Lce3c Fbp1 Cmya5 Fam25a Acox2
Sgca Nqo1 Tle6 Tnfaip2 Tnnc2 Myl4 Aoc1 Gclc Frmd5 Stmnd1 Kdelr3 Mcrip2 Pgd SULT1D1P DEFB104A Cfap263 Pm20d1 Ngef Lrrc26 Myl3 COX8BP Egr1 Cthrc1 Fhl2 H19
Smim8 Cdh2 Myom1 Myh8 Tnn Ugt1a10 Tcea3 Chek2 Igf1 Bbof1 Chdh Asgr1 Gpld1 RPS4XP3 Aldh1b1 Adipoq Amy1 Fsd2 Slc2a4 Thrsp Lce1c Spib Clec10a Myh1 Actn2
Arsk Actn3 Fgf12 Lce1d Nes Prg4 Tcap Nek5 Cr2 Tmem182 Fcmr Acsm3 Ephx2 Foxj1 Tmem132c Ighg1 Timmdc1 Pir Synpo2l Rsph14 Tnni2 Hmox1 Tnnc1 Fndc5 Gsta4
Krt13 Pde4dip Pon1 Cd55 Cox6a2 Ms4a1 Myom2 Mybphl Tmem38a Islr Prdm8 Mtss2 Loricrin Myoz2 Cmbl Csrp3 Cyp1b1 Clybl Ckmt2 Mt4 Krtdap Klhl41 Slc35g1 Rbm46 Tnnt2
Lbp Cidec Ak8 Slc27a2 Mlip Gsg1l Pla2g2d Gsta3 Kcnj13 Pla2g4b Ryr2 Cpxm1 Hspa1a Adgrg1 Mfap2 Krt4 Apoc1 Coro6 Ndrg4 Osgin1 Lgals7 Vsig4 Wif1 Gstm2 Pfkm
Slc25a12 Pigr Gpd1 Adig Dach1 Penk Xirp1 Srl Ckm Mt3 Ppil6 Fetub Cd5l Nppa Glycam1 Anxa9 Eno3 Trim5 Hdc Susd2 Lce3a Igfbp2 Lrrc36 Ly6d Aplnr
Slc22a3 Egr3 Corin Hspb7 Fam171b Bag2 Pf4 Bank1 Mb Myl1 Socs3 Hspb6 Gstz1 Mrgprf Gss Slc25a35 Asprv1
